Gene list: MAPK12 knockdown 96h MCF7
Species: Homo sapiens
Database: Enrichr library L1000 Kinase and GPCR Perturbations
Set type: genes differentially expressed after knockdown, knockout, mutation or overexpression of the named gene
Resource: https://clue.io/

Up-regulated or higher (300):
AAK1, ABCC8, ABHD18, ABHD6, ACAP1, ACTR1A, ACYP2, ADCYAP1R1, ADPRH, ADRB3, AKAP10, AKAP3, ALG5, ALS2CL, ANAPC2, ANKRD55, AOC1, APAF1, APEH, APOBEC3C, APOBR, ARAP1, ARF5, ARHGEF1, ARL3,
ARL4D, ARPC5, ATF7, ATG10, ATP5PF, ATXN3, B9D2, BCL2L2, BEGAIN, BHLHE41, BSCL2, C2CD5, C8A, CADM4, CAMK2B, CARD8, CASP4, CCDC71, CDC16, CDKL5, CDO1, CDT1, CEMP1, CETN3, CFLAR,
CHMP5, CLN5, CLPX, CLUL1, CMTR1, CNPY3, COL19A1, COL8A2, COPS3, CORO7, COX15, COX7A2, CPLANE2, CRHR1, CRYBB3, CT55, CTRB2, CUEDC2, CUTC, CWC25, CYP2D6, CYRIB, CYSLTR2, CYTH2, DACH1,
DCAF17, DDO, DESI1, DGLUCY, DHX29, DHX38, DIMT1, DKFZP434C153, DNAAF1, DPEP2, DPM1, DTWD1, EED, EIF2AK2, EIF3M, ELP6, ENPP4, ENTPD7, ESRRA, EXOG, F11, FAH, FAM106A, FAM120C, FAM76A,
FASN, FCAR, FCGR1A, FERRY3, FIS1, FLCN, FOXN2, FRZB, FSCN3, FSHB, GABARAPL3, GALNS, GAPVD1, GBX1, GFOD3P, GLP2R, GNAQ, GPR171, GRIK5, H2BC13, H4C1, HAX1, HERC6, HPS6, HSPA5,
HTN1, IARS2, IER3IP1, IFNA6, IFT27, IFT54, IL17RC, IRS4, KANK1, KCND3, KCNJ14, KIAA0586, KIAA1654, KLHL35, KMT2D, KSR1, LAMTOR3, LCT, LDHC, LIME1, LLPH, LOC100272228, LOC100288594, LOC441601, LOC729164,
LSP1, MAB21L1, MAGEA8, MAGI1, MAPK8, MBTPS2, MCF2L, MGAT3, MRPL35, MRPS16, MSC, MUC6, MVK, MYL12A, NACA4P, NBN, NDRG2, NGDN, NLRP1, NOX3, NPR3, OAS3, OCLM, OR2J2, OR3A1,
OR3A3, OR7C2, PAFAH1B2, PARD6A, PARP3, PAX1, PCDHA9, PCNX2, PDAP1, PDCD11, PDCD6, PDCL, PDHA2, PEX11A, PIK3R4, PIK3R5, PMFBP1, PNLIP, POLR2D, PORCN, PPAN, PPID, PPIP5K1, PPP5C, PRM1,
PRMT5, PRODH2, PRPF31, PRPS1L1, PSME3IP1, PTCH2, PTEN, PTENP1, PUS7, RARB, RASSF4, RDH8, RER1, RGSL1, RMDN1, RNASEH2B, RNASEL, RNF141, RPL11, RPL29, RPL35, RRAGB, RRBP1, RTF2, RWDD2B,
RYR2, SACK1E, SAP30, SCGN, SCT, SCTR, SEPHS2, SERGEF, SHOX, SIX1, SKAP2, SKIC8, SLC1A4, SLC25A11, SLC45A2, SLC49A3, SLC68A1, SLC9A3, SMIM2, SMO, SMPD2, SMU1, SOCS7, SOX2, SPAM1,
SPATA20, SPOP, ST8SIA1, STOML1, STRA6, SUMO3, SV2B, TAF1, TAS2R3, TAT, TBC1D2B, TCOF1, TCTN1, TEFM, TEP1, TESK2, TFB1M, TLR8, TMEM14B, TMEM161A, TNFAIP1, TNFAIP6, TNR, TOMM22, TRMO,
TSPAN9, TTPAL, UGGT2, UROD, UTP20, UTP25, UTP3, VAMP4, VAPB, VAX2, WASF3, WWOX, XCR1, XPC, ZDHHC11, ZIC4, ZMYM6, ZNF14, ZNF221, ZNF226, ZNF318, ZNF337, ZNF444, ZNF484, ZNF639

Down-regulated or lower (300):
KIF21B, PRMT2IP, CD9, KRT35, CROCCP3, TRIM10, TOP3B, RNF144A, AP2A2, CER1, LCP1, EZR, ICMT, DHX34, FSHR, SOX14, SPATA6L, EPN3, CDCA8, RIC8A, SLC25A3, PCDHB12, GPR161, SSR1, TIPARP,
TTC22, MAMLD1, RAD54L, YWHAZ, QKI, GTF2E1, SCAND2P, DENND4B, DSTYK, CA6, EIF4E, ABCD1, STAMBPL1, SCPEP1, ERBB3, GLRX5, PVR, CDH18, ACTN1, LUZP1, CCN1, CLSTN1, GLMN, GPR143, CDR2L,
KCNQ4, KRT4, GATA2, RPLP0, DRD3, FGD6, DOCK10, KDM4A, CBLB, TG, IPO9, ADAM23, RANBP9, COA7, ZBTB43, PLAGL2, DNAL4, AOAH, UNC119B, NUP85, PYY2, LEMD3, TIA1, HACD1, GCHFR,
MAPK1IP1L, ZFP36L1, TNN, HS6ST1, KRT3, LARP4, CNGB1, PCDHGC3, KRT8P12, RNF10, AQR, WDR55, C11orf68, TACR2, PNPLA3, BLCAP, CEP97, ZNF215, CHRNB4, BMP3, MBL1P, TLX2, SLC25A30, DDX24, RPGR,
RNF44, ZNF142, ADAMTSL2, EDDM3A, CHD1, ZMYM4, PPM1F, DEGS1, NFE2L1, CNN1, SLC37A1, WSCD2, IFNA8, RIT2, FDPS, DCAF7, RABEP2, REEP5, MCM4, AMELY, CLSPN, POLR3E, SLC6A1, KRT9, ARAP3,
PPEF2, UNC93A, COL18A1, PCDHB17P, TDG, POU3F1, GP6, ADAM3A, LEF1, UCP3, SSX3, LAPTM4A, SPICE1, HEPH, PSMB8, PI4KA, ATP2A1, MRPS22, RWDD3, EXOC7, SOAT1, MRPL41, CNMD, DUSP13B, SPINT3,
HSF2BP, RFC5, TSPAN5, FBXO42, OTOF, GNPAT, CCDC177, RSRC1, WDHD1, H2AZ2, RANBP10, MINDY2, APC, CACTIN, RNF122, ANXA2P2, ACTN3, ICAM1, ABHD8, UBE2D4, AMHR2, ATMIN, ABCF1, SLC22A4, EDDM3B,
ABI2, EMSY, PTPN22, CDH20, UBXN7, CEP41, USP49, KRT12, GLI3, RECQL4, SETD5, RLF, KLHL21, LRRN2, IGH, MGRN1, HES2, HPS5, CDK13, EFCAB14, KRTAP2-4, HMGCS1, MSH6, ITGB5, ATG4B,
IGF2BP3, SREBF2, LIMK1, VHL, ZNF750, CLDN9, MUC3A, TUBB7P, RSRC2, KIF13A, ANKS1B, C1orf159, EIF3K, NPEPPS, ISG20L2, CACNG2, CTNNAL1, AKR1D1, POLR3K, SERPINB13, ZFAND3, SMAD4, CMPK1, ZMAT5, RNF121,
ATG2B, MMP1, TNFRSF4, KDM5B, LOC100130741, GAN, SP140L, LRRC75B, MBOAT7, ZNF764, POPDC2, TGM5, SLC6A2, RAD51D, NMBR, ADAMTS7, KLRC4, LRRC14, ZBTB11, TRAF6, ENAH, GCA, EDEM3, TRMT9B, SOX13,
RBBP9, NFKBIA, TOB2, DUSP6, FYN, OPRM1, PKN2, ADAM20, STIM1, PLN, NOS3, FAM114A2, HDGFL3, TMEM8B, MUL1, AGPAT5, PCDHA10, NOP56, NSD3, SUCO, PHLDB1, PGAP1, GPR22, KRTAP9-9, ELK3,
TIMELESS, SLC4A10, TCL6, RDH16, ADAM19, CAPZB, MLXIP, AKR1A1, PCDHA2, MICU1, OR1E1, MARK3, DOCK2, ILK, PROSER1, KCNG2, TUG1, TEDC2, CNKSR1, ZNHIT6, CAMKV, VN1R1, LRP8, E2F1, NXF1
